Organism: Homo sapiens
Source: Harmonizome dataset LINCS L1000 CMAP Signatures of Differentially Expressed Genes for Small Molecules
Set type: small molecule perturbation
Association: gene-small molecule associations by differential expression of gene following small molecule perturbation
Measurement: gene expression by L1000 assay

Increased expression (38):
- TPSAB1 (tryptase alpha/beta 1)
- EMP1 (epithelial membrane protein 1)
- VPS72 (vacuolar protein sorting 72 homolog)
- PRG2 (proteoglycan 2, pro eosinophil major basic protein)
- CDC42EP3 (CDC42 effector protein 3)
- SPON1 (spondin 1)
- XIST (X inactive specific transcript)
- SNCA (synuclein alpha)
- CRYBG1 (crystallin beta-gamma domain containing 1)
- GNA15 (G protein subunit alpha 15)
- CD9 (CD9 molecule)
- CPA3 (carboxypeptidase A3)
- DPYD (dihydropyrimidine dehydrogenase)
- A2M (alpha-2-macroglobulin)
- TPSB2 (tryptase beta 2)
- RAD21 (RAD21 cohesin complex component)
- CD44 (CD44 molecule (IN blood group))
- EVI2A (ecotropic viral integration site 2A)
- PEG10 (paternally expressed 10)
- EZR (ezrin)
- SGCE (sarcoglycan epsilon)
- 1060P11.3
- LPAR6 (lysophosphatidic acid receptor 6)
- NIBAN1 (niban apoptosis regulator 1)
- PCK1 (phosphoenolpyruvate carboxykinase 1)
- RIN2 (Ras and Rab interactor 2)
- CAST (calpastatin)
- ENC1 (ectodermal-neural cortex 1)
- IL7R (interleukin 7 receptor)
- KLF9 (KLF transcription factor 9)
- DENND1B (DENN domain containing 1B)
- EFNA1 (ephrin A1)
- GJA1 (gap junction protein alpha 1)
- FN1 (fibronectin 1)
- SPRY1 (sprouty RTK signaling antagonist 1)
- CA2 (carbonic anhydrase 2)
- FST (follistatin)
- ARHGDIA (Rho GDP dissociation inhibitor alpha)

Decreased expression (33):
- ATP6AP1 (ATPase H+ transporting accessory protein 1)
- GALNT12 (polypeptide N-acetylgalactosaminyltransferase 12)
- FADS1 (fatty acid desaturase 1)
- ABCA3 (ATP binding cassette subfamily A member 3)
- SLC39A6 (solute carrier family 39 member 6)
- MCOLN1 (mucolipin TRP cation channel 1)
- TFF1 (trefoil factor 1)
- NDN (necdin, MAGE family member)
- HSPB8 (heat shock protein family B (small) member 8)
- IGFBP6 (insulin like growth factor binding protein 6)
- AGR2 (anterior gradient 2, protein disulphide isomerase family member)
- SPTAN1 (spectrin alpha, non-erythrocytic 1)
- G0S2 (G0/G1 switch 2)
- GRN (granulin precursor)
- RRP12 (ribosomal RNA processing 12 homolog)
- PLCB4 (phospholipase C beta 4)
- BSCL2 (BSCL2 lipid droplet biogenesis associated, seipin)
- OXTR (oxytocin receptor)
- HOOK2 (hook microtubule tethering protein 2)
- HSPA1A (heat shock protein family A (Hsp70) member 1A)
- CDH2 (cadherin 2)
- ALCAM (activated leukocyte cell adhesion molecule)
- GARS1 (glycyl-tRNA synthetase 1)
- TFF3 (trefoil factor 3)
- MAGEA6 (MAGE family member A6)
- AP2M1 (adaptor related protein complex 2 subunit mu 1)
- GALNT10 (polypeptide N-acetylgalactosaminyltransferase 10)
- MAGEA3 (MAGE family member A3)
- UBE2S (ubiquitin conjugating enzyme E2 S)
- SIDT2 (SID1 transmembrane family member 2)
- VCAN (versican)
- NUP210 (nucleoporin 210)
- HOXC6 (homeobox C6)

Gene set: BRD-A63836183_-666_MCF7_6.0_h_10.0_um
